ARSG
Homo sapiens, Harmonizome dataset LINCS L1000 CMAP CRISPR Knockout Consensus Signatures

arylsulfatase G. The protein encoded by this gene belongs to the sulfatase enzyme family. Sulfatases hydrolyze sulfate esters from sulfated steroids, carbohydrates, proteoglycans, and glycolipids. They are involved in hormone biosynthesis, modulation of cell signaling, and degradation of macromolecules. This protein displays arylsulfatase activity at acidic pH, as is typical of lysosomal sulfatases, and has been shown to localize in the lysosomes. Alternatively spliced transcript variants have been found for this gene. [provided by RefSeq, Jun 2012] (NCBI Entrez Gene Database, 22901)

Link: https://ncbi.nlm.nih.gov/gene/22901
Set type: gene perturbation
Association: gene-gene associations by differential expression of gene A following perturbation of gene B
Measurement: gene expression by L1000 assay

Increased expression (249):
RPS4Y1, EIF1AY, KDM5D, PCNA, HOPX, SLC6A8, PCP4, DES, IMPA2, MAOA, AURKA, IDH2, H2AX, HMGB3, TYMS, CENPF, FASN, CDC20, BIRC5, NPY, RTN1, MCM6, CCL21, AKR1C2, NETO2,
ACTC1, PMM2, NUSAP1, CHRDL1, PCLAF, NMU, LMNB2, NTS, S100A8, KIF20A, HBD, FOXM1, CENPU, RANBP1, PBX1, NEK2, TNFSF13B, ABCC4, OLFM4, DDX3Y, CSF2RB, GINS2, AKR1C1, CXCL14, TUBA4A,
MCM5, FHL1, CCNB2, VBP1, GABRE, TGM2, PLK1, LSM5, HPGD, GPSM2, DDR2, XCL1, AKR1C3, ESPL1, SPOCK1, GTSE1, TMSB15A, TECR, HSPB7, TNFAIP8, EPHB2, DLGAP5, MAD2L1, NME4, KIF11,
PSRC1, ICMT, PUF60, RPA3, NCAPD3, CYP1B1, TRIP13, PLN, HDGF, IGF1, COQ2, S100A9, RACGAP1, SERPINB3, MCM2, ACSL1, SPINK5, TROAP, SORBS3, GINS1, SLC27A3, HLA-DQA1, PRKAR2B, PAFAH1B1, THOC6,
MCM7, LRIG1, CD36, UBE2C, ANP32E, SETBP1, PDE2A, NPM3, EHD2, HMGB2, RBPMS, SLC37A4, CRYBG1, VWF, PRUNE2, ALDH3A1, GLB1, KIF18B, CKAP2, DNASE1L3, HMMR, TACC3, RRM1, PXMP2, NQO2,
PIMREG, FEN1, RAPSN, SH3BGRL, TPSAB1, ADAM9, CETN2, MPST, LSM6, PCGF2, SLC19A1, PMF1, TNC, TMEM109, PRC1, MAF, SDC1, FADS1, RARRES2, CYTL1, ASF1B, LIG1, LCP1, ZBTB16, SEPTIN11,
CLC, DEGS1, POLE, DTYMK, MACROD1, UNG, ACACA, GNAL, ZNF185, KRT13, POLE2, TK1, PRIM1, ELN, SOD3, TSPO, NES, HMBS, ASPM, MSRB2, SRD5A1, PPP1R1A, NSDHL, ANPEP, FABP6,
LMO3, TMEM158, LBR, HAUS7, EZH2, CCL22, CCNA2, HSPG2, CBX5, PPL, ID1, KANK2, CKS1B, PPA2, SLN, G6PD, HMGB1, TST, TRMT5, FXYD1, SPARC, HGSNAT, HCFC1R1, TNS1, VPS72,
NR2F1, HACD1, CIT, PKMYT1, PSMA2, NFE2L2, GNG11, SREBF1, DEFA4, SORBS1, EFNB2, SMTN, IFRD2, BIN1, COL4A6, ALDOA, GLB1L2, TBL1X, MSRA, CD38, MCM3, CD320, NCAPD2, PLPP3, BCAP31,
CIDEA, LGALS13, TMX4, TCN1, DIP2C, PPP3CA, ECHDC3, SLC39A4, PPP1R14B, CDCA8, ACP3, FGFR3, LIMCH1, ECHS1, TARP, NF2, NNAT, HADHA, ATMIN, MYH11, VKORC1, SCD, KLK11, THOC7

Decreased expression (248):
XIC, IFI27, SCGB2A1, ATF3, EGR1, SCGB2A2, DHRS2, SCGB1D2, STK10, CDKN1A, SERPINA5, SAT1, ISG15, FOSB, MCL1, ABCA8, NEAT1, ISG20, H1-2, DUSP5, ASNS, H2AC6, PPP1R15A, SERPINA3, H2BC5,
CD55, EGR3, S100A10, RHOB, DDIT3, GADD45A, CXCL8, PLAT, GATA6, IFI44L, DNAJC12, H2BC12, MX1, ADAMTS1, WARS1, RCAN1, JUNB, KLF2, SLC20A1, ADAM10, RGS4, DSP, CGRRF1, SERPINA1, HMOX1,
CST1, PEG3, GCH1, YTHDF1, PROM1, AHNAK, RUNX1, MAFF, PMAIP1, DMTF1, HSPA2, NR4A2, LGALS3, CCN2, CTH, KRT19, KDM6A, MMP9, BTG2, CMAHP, IFIT1, ANKRD10, DDX42, XBP1, HSPA1A,
IL1A, TNFAIP3, RNFT1, ZBTB35, MNAT1, ITM2C, FRS2, KLF9, ATP6V1C1, TNFRSF10B, BAMBI, SNAI2, MOAP1, KLF4, CXCL2, SLC1A1, ELL2, GNA13, DKK1, SNAPC1, RAP1GAP2, SMURF2, IFI6, KLHL24, C3,
MYO1B, HSPA5, NEU1, GLRX, DNAJC10, BLTP2, NCALD, HDGFL3, EDN3, TRIM22, TIPARP, MDM2, SST, TLR4, ANXA2P2, SARS1, GAB2, NLGN4X, AKAP9, KRT23, IRF9, KLF6, CFB, DRC9, ESR1,
FOS, RAB11FIP1, IFITM1, AVIL, AFF4, SGPP1, LIG4, CHI3L2, TNFSF4, EIF2S3, RGS16, NR4A1, AKAP12, SYNE3, ASCL1, MIR22HG, LMCD1, RIGI, GUCY2C, TCTA, RHOC, ADD3, SLC26A2, PPP4R3A, PAPSS2,
TSPAN8, HERPUD1, SCARB2, DNAJB9, MAP4K5, ERO1B, F2RL1, COL11A1, CA8, EXOC5, HCRTR1, ZG16, CLPX, PIP4K2C, DAPK1, PTP4A1, IL6, PCSK6, MMP11, PELI1, CPB1, CEBPG, IER5, PLEKHF2, FRY,
TANK, TJP2, INHBA, TXLNG, BRD2, MICAL2, HIPK3, SCN3A, DNAJB1, SFRP4, EHF, GASK1B, NFIL3, CLN5, LEF1, MVP, ZMAT3, IRF1, SYBU, DDX11, PKP2, DDX21, RAB1A, KIAA0040, TSC22D1,
TKTL1, CXCL10, RAB29, RELB, MPPED2, ABLIM1, PAWR, CLDND1, OSER1, IFI44, SLC39A8, MAP1LC3B, PARP12, SAMD9, CA2, SLC19A2, RSAD2, HACD3, CPVL, LARP6, GTF2I, TOPORS, IFIH1, ENPP1, SMAD3,
AKIRIN1, DUSP10, GSK3B, BIK, KRT18, SLC35G2, CHAC1, GCG, MT2A, OAS2, DDX3X, TNFAIP2, B4GALT4, ITCH, LPXN, WASL, GABRP, RAB3GAP2, DDA1, CD59, CPD, NBPF10, PIEZO2
